Organism: Homo sapiens
Source: Enrichr library HDSigDB Human 2021
Set type: gene signatures collected for Huntington's disease research
Resource: https://www.hdinhd.org/

Genes (865):
AAK1, AAMDC, ABAT, ABHD12, ABHD3, ABHD6, ABI1, ABR, ACAP2, ACO2, ACOT1, ACOT2, ACOX1, ACSL3, ACSL6, ACSS1, ACSS2, ACTR3, ACVR1, ACVR1C, ADAM8, ADAMTS9, ADCY1, ADCY2, ADCY9,
ADGRF4, ADHFE1, ADORA1, AGT, AHCYL1, AHCYL2, AK5, ALDH1A1, ALDH1L2, ALDH5A1, ALDOC, ALOX12B, AMIGO1, AMPH, AMT, ANKRD29, ANKRD33B, ANKRD63, ANKS1B, ANO3, ANXA11, AOC2, AP1G2, AP1S1, AP2B1,
AP3B1, API5, ARF3, ARHGAP12, ARHGEF2, ARHGEF25, ARHGEF26, ARL6IP6, ARPC1A, ARPC2, ARPC4, ARPC5, ARR3, ARRB2, ASRGL1, ATF6, ATP1A2, ATP1B1, ATP1B2, ATP2A2, ATP2B1, ATP6V0E2, ATP6V1G2, ATPAF1, B3GALT2,
BAG4, BAMBI, BAP1, BDNF, BHLHE40, BMP1, BOK, BRD9, BRINP1, BRK1, BRWD1, BTBD3, BTBD9, C1QL2, C1QL3, C2CD5, C4A, C4B, C4B_2, CA2, CA4, CABLES2, CABP7, CACNB2, CACNG6,
CALB1, CALM1, CALM2, CALM3, CALR, CAMK1D, CAMK2A, CAMK2B, CAMK2N1, CAMKK1, CAMKK2, CAMTA1, CAP1, CAP2, CAPN3, CAPZA2, CAPZB, CARD14, CATSPERZ, CBLB, CCBE1, CCDC3, CCDC73, CCNF, CD109,
CD38, CDC40, CDC42SE2, CDH11, CDH24, CDH9, CDIP1, CDK16, CDK3, CDK5RAP1, CDK7, CELF2, CFAP100, CFAP300, CFAP74, CHGB, CHI3L1, CHID1, CHKA, CHN1, CHRD, CHRM1, CHRM3, CHST11, CLDN12,
CLDN22, CLDN24, CLEC5A, CLMP, CLSTN2, CLU, CLVS2, CNIH2, CNKSR2, CNOT4, COL20A1, COPG1, COPS9, COQ2, CPE, CPLX1, CPLX2, CPNE4, CPNE6, CPNE7, CPNE9, CRACDL, CRHBP, CRIM1, CRLS1,
CSNK1A1, CTTN, CTXN1, CTXND1, CXCL14, CYB5B, CYB5R4, CYP4F11, CYP4F12, CYP4F2, CYP4F3, CYP51A1, DAB1, DCAF6, DCLK1, DCN, DDAH1, DDN, DENND1B, DESI1, DFFA, DGAT2L6, DHCR7, DHX33, DKK3,
DLAT, DLG2, DLG3, DLGAP1, DLX1, DLX6, DLX6-AS1, DMTF1, DNAJA4, DNAJC1, DNAJC16, DNAJC21, DNAJC5, DNHD1, DOC2B, DOCK4, DPF3, DPP6, DR1, DRD5, DROSHA, DSP, DUSP18, DUSP5, DUSP6,
DYNLL1, EDEM2, EDNRB, EFNA3, EFR3A, EFR3B, EFTUD2, EHD3, EIF1B, ELAPOR1, ELAVL1, ELAVL2, ELMO2, EMC4, ENC1, ENO2, ENOX1, ENTPD6, EPHA10, EPHA3, EPHA4, EPHA6, EPHA7, EPHX2, EPOP,
ERC1, ERC2, ERG28, ERVFRD-1, EVC2, EZH1, FAAH, FADS1, FAM107A, FAM131A, FAM13C, FAM216A, FAM90A1, FAM90A10, FAM90A12, FAM90A13, FAM90A14, FAM90A15, FAM90A16, FAM90A17, FAM90A18, FAM90A19, FAM90A20, FAM90A22, FAM90A23,
FAM90A24, FAM90A26, FAM90A27P, FAM90A2P, FAM90A5, FAM90A7, FAM90A8, FAM90A9, FASTKD5, FAT4, FBXW11, FBXW7, FDFT1, FEZF2, FGF9, FGFR1OP2, FKBP1A, FKBP1C, FKBP5, FLRT3, FNDC5, FOXN2, FPGT, FREM3, FUT8,
GABBR1, GABRA2, GABRA4, GABRA5, GABRB1, GABRD, GALNT17, GAREM1, GDAP2, GDF11, GFOD1, GINS2, GJA1, GLDC, GLIS3, GLT8D2, GLUD1, GLUD2, GLUL, GMCL1, GMCL2, GMFB, GNAO1, GNAQ, GOLM1,
GPD1, GPM6B, GPR137C, GPR83, GPRC5B, GRAMD1B, GREM1, GRHL1, GRIA1, GRIA2, GRIK2, GRM1, GRM3, GSG1L, GSN, GSTM1, GSTM2, GSTM3, GSTM5, GTF2H2, GTF2H2C, GTF2H2C_2, GUCY2GP, HABP4, HACD2,
HAPLN1, HAPLN4, HCFC2, HEBP1, HECTD2, HEY1, HIPK4, HIVEP2, HLF, HMGCS1, HNRNPUL2, HOMER1, HOMER3, HOPX, HPCA, HPDL, HPN, HRK, HS3ST4, HSP90B1, HSP90B2P, HSPH1, HTR1B, HTR2A, HTR4,
HTRA1, HTRA4, HTT, IDH3B, IFT20, IFT56, IGFBP5, IGHM, IGSF11, IL1R1, IL1RAP, IL20RB, IL33, INA, INAFM2, INCA1, INKA2, IP6K2, IPPK, IQCJ-SCHIP1, IQGAP2, IQSEC3, ISCA1, ITGA11, ITGA8,
ITIH3, ITPA, ITPKA, ITPRID1, IVD, IYD, JPH1, KALRN, KBTBD11, KCNA1, KCNAB2, KCNC1, KCNC2, KCNC3, KCNG4, KCNIP2, KCNIP4, KCNJ10, KCNN2, KCNQ5, KCNS2, KCNS3, KCTD1, KCTD4, KCTD6,
KHDRBS3, KIF17, KIF5C, KIFBP, KIT, KLHL2, KLK8, KRT5, KRT9, KY, LAMP5, LANCL1, LARGE1, LATS2, LCAT, LCT, LDHD, LGR4, LIMD2, LINGO3, LMO4, LRATD1, LRIG1, LRRC10B, LRRC20,
LSM11, LSM8, LURAP1L, LY6E, LYNX1, LYNX1-SLURP2, LYST, LZTS3, MAGI2, MALAT1, MAML2, MAP2K1, MAP4K3, MAP6D1, MAPK1, MAPK10, MAS1, MCM6, METTL17, METTL3, MFAP3L, MICAL2, MICOS10-NBL1, MIPEP, MIR124-1HG,
MMD, MMD2, MMP17, MMP19, MRPL48, MRPS18A, MSMO1, MSRA, MT3, MTCH2, MTERF1, MTHFS, MTMR1, MTMR12, MXRA7, MYLK3, MYO5B, MYOC, NAA11, NAA50, NAPA, NAPEPLD, NBL1, NCALD, NCS1,
NDRG2, NDUFA10, NDUFA12, NEBL, NECTIN3, NEFH, NEFL, NELL2, NET1, NETO1, NETO2, NEUROD6, NFX1, NHLH1, NIFK, NKD2, NMT1, NNAT, NPR1, NPTN, NPTX1, NPTXR, NPY, NPY2R, NPY5R,
NR4A3, NRCAM, NRIP1, NRL, NRN1, NRP1, NSDHL, NSF, NSG1, NSMCE3, NSMF, NT5DC3, NTRK2, NTSR2, NUDT15, NUDT3, NUSAP1, OCIAD2, OGA, OGFRL1, OGN, OLFM1, OLFML2B, OPRD1, ORAI2,
ORAI3, OSBPL6, OTOF, OTOS, OVGP1, P3H2, PAK1, PANTR1, PAQR8, PARK7, PARP1, PARP6, PBX2, PCDH20, PCSK2, PDE11A, PDYN, PDZD2, PEAK1, PELI2, PENK, PFN1, PGBD5, PHKG1, PI4KA,
PIP4K2C, PIP5K1B, PITPNC1, PJA2, PKP2, PLA2G2F, PLA2G7, PLAT, PLCB1, PLEKHA2, PLK2, PLK5, PLPP3, PLPP4, PLS3, PLXNA4, PNMA8A, POFUT4, POLB, POP5, PPFIA2, PPIL2, PPM1E, PPP1R1A, PPP1R7,
PPP2R5C, PPP3CA, PPP3R1, PPP4R4, PRDM8, PRDX6, PREX2, PRICKLE1, PRICKLE2, PRKACA, PRKAG2, PRKCA, PRKCB, PRKCD, PRKCE, PRKCG, PRMT8, PRR14L, PRRT2, PRSS23, PRSS35, PRTG, PRXL2A, PSD3, PSME4,
PSRC1, PTCD3, PTER, PTGS2, PTK2B, PTMA, PTPN3, PTPRJ, PXDN, PYGB, RAB15, RAB3IP, RAB40A, RAB40AL, RAB40B, RAB6B, RAB8B, RABGAP1L, RALGAPA1, RAMP2, RAPGEF2, RAPGEFL1, RASAL2, RASD1, RASD2,
RASGRP1, RASL11A, RAVER2, RBFOX1, RBM12B, RERG, RFLNB, RFX3, RGCC, RGL1, RGS7BP, RGS8, RIN1, RNF149, RNF182, RNR2, ROBO3, ROCK2, RSPO2, RTF2, RYR2, S1PR1, SBNO1, SC5D, SCGN,
SCHIP1, SCIN, SCN1B, SCN2B, SCN3B, SCN4B, SCUBE1, SDF4, SEBOX, SEC14L2, SEL1L3, SELENOW, SEMA5A, SEMA7A, SENP2, SEPTIN3, SEPTIN5, SERPINB8, SERPINF1, SERPINF2, SERTM1, SESN1, SFPQ, SFXN5, SH3BGRL3,
SH3BP5, SH3GL2, SHISA6, SIDT1, SIRPA, SIRPB1, SIRPG, SLC1A2, SLC1A3, SLC20A1, SLC24A2, SLC25A14, SLC25A23, SLC27A3, SLC30A2, SLC35F3, SLC39A10, SLC39A14, SLC39A2, SLC4A4, SLC6A8, SLC7A14, SLC9A2, SLC9A4, SLMAP,
SMAD3, SMIM10L1, SMIM13, SMIM17, SMIM20, SMOC2, SMS, SNAP25, SNTB2, SOCS2, SOCS5, SORCS3, SORT1, SOWAHA, SOX1-OT, SP110, SPAG5, SPARC, SPARCL1, SPATA2L, SPCS3, SPIRE1, SPRED1, SPRED2, SQLE,
SRSF9, SSBP2, ST18, ST6GALNAC5, ST8SIA5, ST8SIA6, STAC2, STAC3, STIM2, STRA6, STX1B, STXBP6, SUDS3, SUSD6, SV2B, SYBU, SYN2, SYNDIG1, SYNE1, SYNE4, SYNJ1, SYNPO, SYT1, SYT7, TAFA1,
TAMALIN, TANC1, TBCE, TEAD1, TEF, TESC, TEX2, TGFB2, THBS3, THPO, THRSP, THSD4, TIMP4, TLE1, TM6SF2, TMC4, TMCC1, TMEM121B, TMEM150C, TMEM200A, TMEM25, TMEM38A, TMEM47, TMEM91, TNFRSF25,
TNFRSF8, TNFRSF9, TOX4, TPM1, TPPP, TRAIP, TRANK1, TRHDE, TRIM2, TRIM37, TRIM9, TRNP1, TRPC6, TRPS1, TSPAN13, TSPAN17, TSPAN5, TSPAN7, TSPYL5, TTC14, TTC19, TTC39C, TTL, TTLL11, TTLL3,
TTYH1, TUBA4A, TUBA8, TXNL4A, TXNL4B, U2AF1L4, UBAC2, UBASH3A, UBASH3B, UBE2A, UBE2G2, UBE2W, UBXN2B, UNC5C, UPF2, UVRAG, VAMP1, VAMP2, VSTM2A, WASF1, WASL, WFS1, WIPF3, WNK4, WSB2,
YIPF1, YPEL4, YWHAH, ZAP70, ZBTB11, ZBTB18, ZBTB20, ZDHHC6, ZFP91, ZMYND8, ZNF365, ZNF670, ZNF706, ZNF804A, ZSWIM5

Set: Down-regulated Genes In Hippocampus Of 10 Mon HD Q175 Mice Vs Q20 GSE73503
Study: GSE73503
